Organism: Mus musculus
Source: Enrichr library RNAseq Automatic GEO Signatures Mouse
Set type: genes differentially expressed between conditions of a GEO RNA-seq study

Up-regulated or higher (250):
9330132A10Rik, A930011G23Rik, Abcc8, Acvr1c, Adamts17, Adamts18, Adamts3, Adcy1, Adra2c, Akt3, Ankrd63, Apba2, Arhgef28, Arpc5, Arpp21, Atp1a3, Baiap2, Bcan, Bend6, Bhlhe22, Brinp2, Cacna1d, Cacna1e, Calm2, Caln1,
Camk2b, Camkv, Cap2, Cdh12, Cep85l, Chgb, Chl1, Chrna7, Chst15, Clmp, Clstn2, Clvs1, Cnih3, Cnr1, Cntn2, Cntnap3, Coro2b, Cplx2, Cyria, Dab1, Ddn, Dennd11, Dgkg, Dgki, Dmxl2,
Dnajc6, Dpy19l3, Dscam, Dst, Dusp14, Eif1b, Elavl2, Enc1, Epha5, F2r, Fat4, Fezf2, Fhod3, Flrt1, Flrt2, Fosl2, Frmd4b, Frrs1l, Gab1, Gad1, Galnt17, Gap43, Gm28036, Gmip, Gng2,
Gpr17, Gria1, Gria4, Grin2b, Grm5, Hecw1, Herc3, Hivep2, Hs3st2, Hs3st4, Hs3st5, Hs6st2, Hspa12a, Id2, Ier5, Igsf3, Inf2, Itm2b, Itpk1, Itpr1, Jakmip1, Kcna1, Kcna6, Kcnd3, Kcnj11,
Kcnj3, Kcnv1, Kctd4, Kit, Klhl29, Lhfpl3, Limch1, Lix1, Lnx2, Lpl, Lrrc4, Lrrtm3, Lrrtm4, Lypd6, Lzts1, Mal2, Mdga1, Mgll, Mmd2, Mmp17, Mtss1, Mturn, Nav2, Ncald, Nck2,
Ndrg1, Neb, Necab3, Nfasc, Nin, Nkain3, Nos1, Nptx1, Npy, Nr4a3, Nrg3, Nrp1, Nrxn1, Ntsr1, Nuak1, Nxph1, Nxph2, Nxph3, Olig1, Opcml, Otof, Pcdh15, Pcdh9, Pcp4, Pde1c,
Pde4dip, Pdzrn3, Pfkp, Phactr1, Phactr3, Pik3cb, Plcb1, Plch2, Plppr1, Plppr5, Plxna2, Ppfia2, Ppm1e, Ppp1r14c, Ppp1r16b, Ppp2r1b, Ppp2r2c, Ppp3ca, Prex1, Prickle1, Prkaa2, Prkar2b, Prkce, Psd3, Ptpro,
Ptprt, Pxylp1, Rab3c, Rabgap1l, Rbfox1, Rbm24, Rorb, Rpl23a, Rps6ka5, Runx1t1, Ryr3, Cabp1, Scg2, Schip1, Sema6d, Sema7a, Serinc5, Serpini1, Sgtb, Sh2d4b, Sh3bgrl2, Sh3kbp1, Shisal1, Shtn1, Slc16a1,
Slc16a7, Slc17a7, Slc24a2, Slc44a5, Slc6a17, Slc8a1, Slc8a2, Slco3a1, Snap25, Snap91, Snca, Sox5, Sptbn2, Sst, Sstr3, St18, Stum, Stxbp1, Sybu, Syt3, Syt4, Tafa2, Tbca, Me1, Tcf4,
Tenm2, Thra, Tiam2, Tmem169, Tmem178, Tmem74, Tmsb4x, Tnik, Trak1, Trak2, Trim67, Trnp1, Trpc5, Tspan14, Ttc7, Tub, Tuba4a, Ubash3b, Usp35, Wwc1, Xpr1, Zbtb18, Zeb2, Zfp236, Znrf2

Down-regulated or lower (250):
Rgs3, Cbln2, Fkrp, Robo3, Stat4, Ifi27, Patl1, Uhrf1, Sema5a, Ect2, Nfatc4, Muc1, Sapcd2, C1ql3, Gm10557, Mest, Gp6, Lrrc56, Zfp423, Zfhx4, Nt5dc3, Anln, Zfp516, Gas1, Map3k5,
Arhgap33, Nup93, Fstl5, Ca14, Dhrs4, Lmln, Eno1, Enpp3, Tacc3, Prss41, Pid1, Tcf19, Vwa5a, Meis2, Arhgef40, Gm11892, Aspm, Ednrb, Ptbp3, Megf10, Gm10775, Tlr1, Stra6, Hbb-y, 6820431F20Rik,
Kif20a, Barhl2, Prox1, Cdk1, Gem, Asic2, Gm21778, Ecel1, Ndst3, 2810039B14Rik, Zfp219, Gm10268, Kntc1, Ildr2, Ticrr, Glyctk, Rnf213, Carmil1, Gm10819, Gm14434, Zcchc3, Metrn, Ccnf, Pbx3, Adarb2,
Stil, Arsb, Agtrap, Zfhx2, Smad3, Cdca3, Tmtc2, Riiad1, Dtl, Fancc, Fign, Ccser1, Tshr, Has3, Xkrx, Vwf, Cdon, Fras1, Vcan, Abat, Rasgrp1, Cdr2, Pcsk9, Mlf1, Intu,
Fgfr2, Fuz, Pappa2, Glra2, Grm1, Shisa7, Grb10, Lhx8, Mab21l1, Rbms2, Ccnb1, Efnb3, Sall2, Crabp2, Ndp, Zic4, RP23-120M17.1, Pcgf6, Gm17068, Spata17, Cpne1, Wdr76, Ccdc18, Rgs2, Cxcl14,
Mms19, Gm17205, Tead2, Ccna2, Odad4, Prrx1, Bora, Leng8, Otx1, Fzd2, Pask, Sox15, Ccdc9b, Fezf1, Cdca2, Crocc, Gli3, Smo, Vegfc, GM11032, Gm21769, Tmem253, Gm26992, Gm6548, Nr2e1,
Suclg2, Chrdl1, Tmem176a, Trpc2, Gm45062, Ripor2, Lgr4, Tshz2, Uncx, Arl6ip1, Slit2, Paxip1, Gm21092, Zranb3, Vinac1, Slc9a8, Vegfa, Ttll4, Sp1, Scml4, Ccne1, Gm17828, Tcf12, Zfp36l1, Kirrel1,
Zfp618, Pmf1, Asb4, Calb1, Prtg, Cxxc4, Kpna2-ps, Carmil3, Sorcs3, Tmtc4, Jag1, Casp8, Zwilch, Otx2, Nxn, Negr1, GM20388, Pkd1, Tnfaip8l2, Wdr90, Gm13922, Gm21698, Rab29, Ccm2l, Cic,
Iqgap3, Adgre1, Topbp1, Gm5108, Gm9826, Sema3c, Nr2f1, Sycp1, Dok2, Elmod1, Pgk1, Nectin3, Aldh16a1, Gm9794, Sertm1, Itga10, Odad1, Thbs3, Pdxk, Garem2, Has2, Rhpn2, Kmt5c, Notch3, Ptpn13,
Msrb3, Mms22l, Erdr1x, Spata13, Zgrf1, Igsf9, Poll, 2610005L07Rik, Ptgr3, Magel2, Gpat3, Gapdh, Brinp3, Lrp1b, Gm29609, Rgma, Nup188, Bmp6, Neurod1, Gm6483, Ascl1, Tuba1c, Lemd1, Tk1, Nrros

Gene list: E14 Material Tcf4-Ko Littermates GSE120463 1
Study: GSE120463
